Set: SHC1
Species: Homo sapiens
Database: Harmonizome dataset LINCS L1000 CMAP CRISPR Knockout Consensus Signatures
Description: SHC (Src homology 2 domain containing) transforming protein 1. This gene encodes three main isoforms that differ in activities and subcellular location. While all three are adapter proteins in signal transduction pathways, the longest (p66Shc) may be involved in regulating life span and the effects of reactive oxygen species. The other two isoforms, p52Shc and p46Shc, link activated receptor tyrosine kinases to the Ras pathway by recruitment of the GRB2/SOS complex. p66Shc is not involved in Ras activation. Unlike the other two isoforms, p46Shc is targeted to the mitochondrial matrix. Several transcript variants encoding different isoforms have been found for this gene. [provided by RefSeq, Feb 2011] (NCBI Entrez Gene Database, 6464)
Link: https://ncbi.nlm.nih.gov/gene/6464
Set type: gene perturbation
Association: gene-gene associations by differential expression of gene A following perturbation of gene B
Measurement: gene expression by L1000 assay

Increased expression (249):
GAPDH, ADM, ASS1, EXT1, GATA6, SERPINB2, STC2, MARCKS, PTGER4, TIMM22, GSTA1, VTCN1, ZDHHC6, ABLIM1, NDRG1, GPNMB, CCN3, SPINK1, PCDH9, CITED2, ADAMTS5, ENPP2, SNAI2, PI3, MID1,
IGFBP5, OXTR, MXI1, POLG2, IFI27, NFKBIA, CD14, CADM1, RHOB, UGT2B17, UBE2L6, ZNF395, RHOBTB3, CTH, TNFSF10, HMOX1, PLEKHM1, AKR1B10, CAST, DNAJB2, MYH9, INHBB, CP, COL5A1, MCM2,
KCNK3, GAB2, CASP7, KIF5C, AMOTL2, RND3, JAM3, RTP4, MYO6, WDR45B, SASH1, SOX4, PEG10, SAT1, LIMA1, EFHD1, ACKR3, RRAGD, TIMP2, C1S, SYT17, PLAAT3, EDN1, PALLD, COL5A2,
H3-3B, MYOF, RAB11FIP1, PODXL, CARMIL1, HLA-E, ABCC5, TRIM22, EPB41L3, NUPR1, OSR2, ADIPOR2, LYN, FZD5, SLC39A14, PIEZO2, DEPP1, NEDD9, AEBP1, RNF167, PPP1R15A, DNMBP, UBL3, BRD2, C14orf132,
ATF4, MAFB, PLAAT4, CYP17A1, IFI44L, PUF60, HPSE, STAT1, MAGEA3, UPK1B, KRT23, DUOX2, MMP1, S100A10, NCOA3, ARHGAP44, CEACAM7, EIF4G1, PHLPP1, REG3A, PFKL, VLDLR, CDK5RAP3, PMEL, IRAG2,
RGS5, NCK1, RSRC2, CRISPLD2, NOP53, KDM5D, INSR, PDGFA, TAOK3, C1QA, CPA4, MAPRE2, RRAS2, MYO1D, MSX1, KLF4, RNPS1, PSMB9, USP18, HSPA2, MIR22HG, MED1, ACSL1, SLC2A10, CASP1,
CSRP2, ADH1B, ENAH, IER2, JMJD6, DDIT3, PPFIA1, SEPTIN4, MAP7, HILPDA, FGFBP1, RPS4Y1, KLF2, APOBEC3A, TSC22D2, CTSV, NRCAM, CTBP2, LGALS3, MYLIP, AHCYL1, H1-2, CYP1A1, TAGLN, SLC7A7,
CDR2L, RBPJ, PAX5, MMP10, RRAGC, CALCOCO2, VWF, BLNK, PPL, CXCR4, SERINC5, TSPAN12, GBP1, FGF9, KTN1, SPINK4, COL4A1, GDF15, IRF9, GADD45B, FADS3, MLANA, STX7, KLHL9, BPTF,
AGAP1, CXCL10, SYTL2, DAAM1, CXADR, KLF6, CLCA4, GDPD3, EIF6, CDA, TBX2, MYO5A, IFITM1, GSE1, MLXIP, PPFIBP2, CRABP2, EZR, WNT4, LRRC32, RELB, USP7, CBX1, MX1, SERPING1,
GBP2, SLC18A1, CTSA, FNDC3B, JUNB, RXRA, MAB21L1, COL11A1, TCF7L1, LRRC59, JAG1, CNTN1, TRIOBP, DCLK1, MARCHF3, EPHB2, WIPI1, SMPDL3A, CNN3, WARS1, PAWR, ADGRE1, RPL13A, EIF2AK3

Decreased expression (249):
LYZ, NT5E, TFPI, CHI3L1, ELK3, HMGA1, CHRDL1, TSPAN8, DENND1B, LCP1, EIF5A, AREG, PDGFC, AQP3, SLC1A1, PCP4, TFPI2, TM4SF1, PLCB1, COCH, KIF14, WIF1, TSPAN13, PDE4D, ZBTB18,
SCG5, CRABP1, LBR, OPN3, CPVL, LMO3, AZGP1, GPR183, CST3, MYBL1, STEAP1, CEP170, RAMP1, DNAJA3, NEFH, CDC42, HMG20B, RFX5, NIBAN1, SYNGR3, RELN, RGS1, MANSC1, DNM1L, TXNDC9,
FASN, PLAUR, TSPAN1, SPINT2, SNCA, IL7R, CYTL1, SMYD2, KYNU, PENK, ASPM, HOPX, SLC15A2, SLC30A1, NPY1R, BAG3, PHLDA1, TPK1, NME4, FZD10, NQO1, CYRIA, NELL2, PLEKHO1, ACAT2,
KCNN4, PPA2, PLK1, APOD, GREM1, UAP1, SELENOW, RAB29, HSPA8, DESI1, TPBG, ANKS1B, ATP1A2, IL10RA, MSR1, HMGB3, CENPF, CSGALNACT1, LTB, RNF128, CD200, LY75, SVIL, FN1, EPCAM,
A2M, PSD3, C1orf54, FZD1, APOC1, PDE2A, DES, TSPYL5, SLC20A1, LAMP5, ALCAM, HOMER1, CCL22, HBB, TCIM, TSNAX, NHS, RACGAP1, CNPY3, GALNT7, NELL1, PON2, JCHAIN, NMU, MDFIC,
SORBS1, CDCP1, TADA2A, DCK, G3BP2, PCOLCE, SLITRK5, ACVR1, CASP2, BAG2, CYBA, BCL11A, ITGA6, TM7SF3, AP1S1, ARID4A, PLGRKT, MAPK13, AMH, TIMP1, SDC2, SRGN, SRPK1, GPSM2, DOCK4,
COBL, MLF1, SLC25A37, CTPS1, SMARCA2, ADAM8, CD52, CDKN2C, SUCO, CLIC2, COL14A1, C1orf56, CNIH3, CACYBP, EDN3, ATP5F1D, NEK2, SELENBP1, UCHL5, UQCR11, DCSTAMP, FABP4, PLEKHA5, KRT18, POLR2D,
DCAF6, ATP2A2, MS4A4A, OSBPL3, GRAMD1C, ADGRG6, TMEM158, AQP1, PRUNE1, DUSP22, TMEM63A, TACSTD2, SERPINF1, IL13RA2, TIMM17B, KIF2A, PBX1, UCK2, BCL2A1, IGF1, MSMO1, CEP15, THYN1, EDEM3, IL17RB,
ZNF652, TOMM34, ANPEP, FCER1A, SACS, ANP32E, SOX9, SNUPN, HLA-DOB, RLIG1, MPZL2, PIGC, PEG3, CREM, CKS1B, LAMP3, FAM20B, TNFAIP8, CD96, GPX7, ECH1, SQOR, GCHFR, SLA, SYNM,
CNIH1, GALC, TNFAIP6, UROD, PRSS21, SAP30, PRKAR1B, MUC5B, DEGS1, MRPL34, BCL11B, CCL15, PERP, ALOX15B, CSRP1, EHBP1L1, KMO, PKIA, EMILIN1, SLC43A3, CRLF1, NRGN, ENPP1, SLC38A1
